Gene list: CPC017 SKB 24H-l-701,324-10.0
Species: Homo sapiens
Database: Enrichr library LINCS L1000 Chem Pert
Set type: genes differentially expressed after treatment with a drug or compound
Resource: https://clue.io/

Up-regulated or higher (82):
ABAT, ABCA1, ABI2, ACKR4, AHCYL2, ALG8, APMAP, ATP2A3, CD4, CD80, CLCNKB, CMAS, COPS7B, COPS8, CUL9, CYP1A2, DBI, DCP1A, DUSP7, EDA2R, FKBP1A, HSPA13, HTR5A, INO80B, ITM2B,
ITSN1, KAT8, KAZN, KBTBD11, KBTBD2, KCND3, KCNK15, KCNK5, KCNK7, KDM5B, KERA, KPNA6, KPNB1, L1CAM, LAMB4, LAMC3, LAMP2, LGALS8, LMX1B, LRTM1, MPP3, MVB12B, NFIB, NPAS2, NPEPL1,
NPRL3, NQO2, OPRM1, OR7C1, OSBPL7, PARP2, PGGT1B, PKIG, PLEKHH3, PLSCR2, PLXDC1, PLXNA1, PODNL1, PPP1R14B, PUS7L, RFPL2, RFX1, RHOV, RPA1, RREB1, SLC26A1, SLC29A1, SLC30A10, SLC38A7, SOX11,
SPICE1, TCP10L3, THAP9, TM4SF1, TMT1A, XPNPEP1, ZNF646

Down-regulated or lower (99):
HHLA1, TBKBP1, RASGRP2, GNL3L, CENPM, FOXG1, ZNHIT2, AP1S1, FAM135A, ZNF862, DNAJC22, ESRRA, ASIC3, ASAP3, ERLIN1, YME1L1, DCAF6, ALAS1, ARHGEF2, DYNLT1, HDGFL3, ITGAE, ICAM1, CSPG4, CCL11,
ERBIN, ARHGAP15, DUSP26, CHPF2, BABAM2, ATXN7L1, AVEN, ZNF783, LINC00472, STK10, CHRNG, AGRN, ADAP2, COL19A1, IFT122, TJP1, CTBS, HHEX, EIF2S2, EPHA7, GTF2E2, SLC2A6, ARFIP2, CEACAM6, UBE3B,
ARPP19, NFATC4, ATG3, CCL17, ZNHIT6, HLA-DMA, ARFGAP1, DUSP22, EEF1D, CEBPE, GLI2, ZNF787, TESK1, AP3D1, RRP8, FAS, AKR1C1, BEX4, DHRS2, ASMT, EXT1, ZNHIT3, DBH, HCG4B, TLR4,
GRIN1, PPP1R17, ESRRB, ZYX, COL16A1, BRD7, CEACAM5, CACNG5, LINC01565, NRIP1, ATP5MG, BHMT, ZSCAN12, DYNC2LI1, TIMCC, RAB3A, ID2, PSME2, CIB2, CEP135, CACNB1, ZNF79, ARHGAP25, APEH
